TGF-beta_human_A549 epithelial cells_GDS3710_ligand:253
Homo sapiens, Enrichr library Ligand Perturbations from GEO

Study: GDS3710
Set type: genes differentially expressed after treatment with a ligand
Resource: http://www.ncbi.nlm.nih.gov/geo/

Up-regulated or higher (296):
ABAT, ABLIM3, ADAM19, ADGRF4, ADGRG1, AFAP1L2, ALOX5AP, ANGPTL4, ANXA8, ARHGAP5-AS1, ARHGEF18, ATOSB, BCAR3, BCL2A1, BEAN1, BMP2, BPGM, C3orf52, C5orf46, CACHD1, CAPRIN2, CCDC74B, CCDC80, CCN1, CCN2,
CD300C, CD58, CD59, CDA, CDH11, CDH2, CEP170, CEP170P1, CGB5, CHRNA3, CHST11, CITED4, CLIC3, CMTM3, COL1A1, COL22A1, COL4A1, COL4A2, COL5A1, COL7A1, CORO2B, COXFA4L3, CRIP2, CSPG5, CSRNP1,
CTPS1, CYP27C1, DAAM1, DACT1, DDB2, DHRS2, DIRC3, DOCK4, DSC2, ECM1, EGFR, EGOT, EGR2, ELK3, EMB, ENO3, EPHB1, EPHB2, ESAM, EVA1A, F3, FAM177A1, FAM43A, FAM89B, FAT3,
FERMT2, FGF1, FHL2, FITM2, FRMD5, FRMD6, FRMD6-AS1, FST, FSTL3, FURIN, FXYD5, GADD45B, GAL, GALNT2, GJA1, GLIPR1, GPAM, GPC6, GPR143, GPR87, GRB10, GXYLT2, HMGN2P46, HOXD10, HOXD11,
HRH1, HTR1D, ID3, IER2, IGFBP5, IGFBP7, IGFL1, IGFL2, IL11, IL32, INHBA, INPP4B, INSC, ITGA11, ITGA2, ITGA3, ITGA5, ITGB6, ITPRIP, JARID2, JUN, JUNB, KANK4, KCNJ6, KCNN4,
KCTD11, KDM6B, KHDRBS3, KLF10, KLF7, KRT6A, KRT6C, KRT80, LAMC2, LARP6, LBH, LCE3D, LDLRAD4, LEFTY2, LINC00312, LINC00622, LINC00842, LMCD1, LOC100288618, LOC100288985, LOC100505584, LOC100505971, LOC100507286, LOC338620, LOX,
LPAR5, LPCAT2, LRIG3, LRRC8A, LRRC8C, LTBP2, LTBP4, MAF, MAML2, MARCHF4, MBOAT2, MEG8, METRNL, MEX3B, MICAL2, MIR181A2HG, MIR22HG, MIR23AHG, MMP1, MMP10, MMP9, MN1, MOB3B, MRC2, MT1E,
MT1F, MT1G, MT1H, MT1HL1, MT1X, MT2A, MYO10, MYOCD, NCF2, NEURL1B, NGF, NHS, NOG, NT5E, NUAK1, ODAPH, OSR1, P4HA3, PALM2AKAP2, PCED1B, PDGFC, PDLIM7, PEA15, PEAR1, PGM2L1,
PIK3AP1, PLAU, PLAUR, PLEK2, PMEPA1, PODXL, PPP1R13L, PPP1R14C, PRRX2, PTGFRN, PTPRF, PTPRK, PVR, QPCT, R3HDML, RAET1E, RAI14, RAP1GAP2, RARA-AS1, RASGRF2, RASGRP1, RASGRP3, RASSF2, RET, RGS2,
RHCG, RHOD, RHOU, RUSC2, S100A2, S1PR5, SACK1G, SAP30L-AS1, SCG2, SCG5, SEMA3C, SERPINE1, SERPINE2, SERTAD1, SH2D2A, SH3BGRL3, SH3KBP1, SLAMF9, SLC16A2, SLC22A4, SLC26A2, SLC29A1, SLC2A12, SLC2A14, SLC2A3,
SLN, SMAD7, SMURF2, SNAI2, SOCS2, SOX8, SPHK1, SPOCK1, STC1, STEAP3, SULF2, SUSD6, TAGLN, TANC2, TCIM, TGFB1I1, TGFBR1, TGM2, THBD, THBS1, TIMP2, TIMP3, TMEM191A, TMEM88, TNFAIP6,
TNFAIP8, TNFRSF12A, TNS1, TNS4, TP53I3, TPM1, TREM1, TRIM9, TSPAN2, TUBA1A, TUBA4A, TUBB6, TUFT1, ULBP2, VASN, VEGFA, VGLL3, VPS37B, WNT7A, ZBED2, ZNF185

Down-regulated or lower (303):
ABCC2, ABCG2, ACOX2, ACSM3, ADH1C, ADH6, ADI1, ADORA2B, AGR2, AHR, AKR1C1, AKR1C2, AKR1C4, ALDH3A1, ALDH6A1, ANG, ANKS4B, ANLN, ANXA10, ANXA13, APOBEC3B, AQP3, AR, ARHGEF5, ARL14,
ARRB1, ARRB2, ASPM, ATP8B5P, AURKB, AVPI1, BDKRB2, BIN1, BUB1B, C10orf95, C1orf116, C1R, C1S, C4BPA, C5, C9orf152, CA12, CA2, CA9, CABYR, CAMK2D, CAVIN2, CBR1, CBR3, CCL20,
CCNA2, CCNB1, CD302, CDC20, CDC25B, CDCA3, CDCA7L, CDH1, CDK1, CDKN3, CEACAM6, CEBPD, CENPA, CENPM, CEP55, CFH, CFHR1, CFI, CLDN2, CLDN7, CLMB, CNKSR3, CNTNAP2, CP, CPS1,
CPS1-IT1, CRYM, CTH, CXCL1, CXCL16, CXCL3, CXCL5, CYP1B1, CYP2B6, CYP2S1, CYP3A5, CYP4F11, CYP4F2, CYP4F3, CYTIP, DAPK1, DCXR, DDC, DDIT4L, DEFB1, DEPDC1, DEPDC1B, DHRS13, DLGAP5, E2F8,
EHF, ELF3, ELMO1, EPCAM, EPHX1, EPR1, EPS8L3, EVA1C, EXO1, F2RL2, F5, FAM8A1, FGA, FGB, FGG, FGL1, FOS, FOXM1, G6PD, GABRA5, GALM, GALNT4, GAS2, GCLM, GCNT3,
GJB1, GLCE, GLRX, GLTPD2, GMDS, GOLT1A, GPAT3, GPR37, GPX2, GRB14, GULP1, HHEX, HHIPL2, HJURP, HLA-DMB, HMMR, IFI30, IFIT1, IFITM2, IFITM3, IGFBP1, IL1R2, IMPA2, INHBB, INSL4,
ITIH2, KCNJ2, KCNK5, KIF11, KIF18A, KIF20A, KIF4A, KIT, KLRC1, KLRC3, KRT4, LCN2, LOC100506966, LXN, LY6E, MAD2L1, MAOA, MELK, MIA2, MITF, MKI67, MMP7, MROH2A, MTUS1, MUC13,
MUC5AC, MUC5B, MXD3, MYBL2, MYO18A, NAMPT, NCAPG, NCAPH, NCEH1, NDNF, NEIL3, NEK2, NID2, NMRAL2P, NPY1R, NR0B1, NR1H4, NR2F2, NR3C2, NR4A2, NRG4, NUF2, NUSAP1, OAT, OIP5,
OR51E1, OSGIN1, PBK, PCDHAC2, PDGFD, PDGFRL, PDK4, PEG10, PELI2, PI3, PIK3C2B, PIMREG, PIR, PKDCC, PLA2G4A, PLS1, POLE2, POU2AF3, PRAG1, PRC1, PRR15, PRR15L, PTGR1, PTGS2, PTTG1,
RAB26, RAB27B, RACGAP1, RARRES1, RBP4, RDH10, RILPL2, RMI2, RNASE4, RNF128, RNF43, RRM2, RTN4RL2, RUMY4, SACK1D, SCARA5, SCGB2A1, SERPINA6, SERPINB1, SERTAD2, SGPP2, SH3BGRL2, SHCBP1, SLC12A2, SLC16A6,
SLC16A7, SLC17A3, SLC23A1, SLC27A2, SLC40A1, SLC47A1, SLC4A4, SLC51B, SLC7A2, SLPI, SMIM31, SP5, SPAG5, SPC24, SPC25, SPX, SSTR5-AS1, ST6GALNAC1, ST8SIA4, STEAP1, STEAP2, STK32B, SULT1A2, SYBU, TBC1D2,
TC2N, TENT5A, TJP3, TK1, TLCD1, TM4SF18, TM4SF20, TM4SF4, TM4SF5, TMC5, TMEM37, TNFAIP2, TNNT1, TOB1, TOP2A, TOX3, TPD52L1, TPX2, TRIM31, TSPAN4, TSPAN7, TSPAN8, TTK, UBE2C, UGT1A8,
UPK1B, VAV3, ZWINT
